Organism: Homo sapiens
Source: Harmonizome dataset Carcinogenome Chemical Perturbation Carcinogenicity Signatures
Set type: small molecule perturbation
Association: gene-small molecule perturbation associations by differential expression of gene following small molecule perturbation
Measurement: gene expression by L1000 assay

Increased expression (23):
SPAG4 ABCC5 ADAM10 USP6NL HOXA5 IGHMBP2 NRIP1 EDEM1 PLEKHJ1 KDM5A TPD52L2 METRN AGR2 HSD17B11 MINDY2 PLSCR3 ZBTB38 SMAD3 FUT8 GRWD1 CHL1 EIF6 WDTC1

Decreased expression (25):
- KIF14 (kinesin family member 14)
- TSPAN4 (tetraspanin 4)
- NPDC1 (neural proliferation, differentiation and control 1)
- HAT1 (histone acetyltransferase 1)
- NSDHL (NAD(P) dependent 3-beta-hydroxysteroid dehydrogenase NSDHL)
- PARP2 (poly(ADP-ribose) polymerase 2)
- NUSAP1 (nucleolar and spindle associated protein 1)
- CD81 (CD81 molecule)
- HAUS7 (HAUS augmin like complex subunit 7)
- CETN2 (centrin 2)
- MCM3 (minichromosome maintenance complex component 3)
- CCL14 (C-C motif chemokine ligand 14)
- IDH3G (isocitrate dehydrogenase (NAD(+)) 3 non-catalytic subunit gamma)
- ACKR1 (atypical chemokine receptor 1 (Duffy blood group))
- FXYD6-FXYD2 (FXYD6-FXYD2 readthrough)
- IGFBP2 (insulin like growth factor binding protein 2)
- CRY2 (cryptochrome circadian regulator 2)
- ASPM (assembly factor for spindle microtubules)
- NISCH (nischarin)
- BCAP31 (B cell receptor associated protein 31)
- KRT14 (keratin 14)
- HEATR6 (HEAT repeat containing 6)
- GORASP2 (golgi reassembly stacking protein 2)
- PAGE4 (PAGE family member 4)
- SF3B4 (splicing factor 3b subunit 4)

Set: CRCGN015_MCF10A.WT.HP_24H:J07
ethinyl estradiol 99.3 um perturbation at 24 h in MCF10A.WT.HP (Carcinogenome)
